Organism: Homo sapiens
Source: Harmonizome dataset CMAP Signatures of Differentially Expressed Genes for Small Molecules
Set type: small molecule perturbation
Association: gene-small molecule associations by differential expression of gene following small molecule perturbation
Measurement: gene expression by microarray

Increased expression (100):
ABHD17B ACTR1A ADGRG3 ALKBH4 ALPK1 ANGEL1 AP2A2 BDH1 CACNB3 CACYBP CEP152 CEP43 CIITA CRK CYP27A1 DDX3X DENND2D DLG1 DUS2 E2F4 EFCAB14 FBXO31 FBXO42 FCGR2C FOXN3
GAA GAB2 GON4L GOT2 GPRIN2 GRK3 HBB HIGD2A ICA1 IDH3G ING4 IRAK4 KAT8 KCTD2 KIFAP3 KLF3 LY9 MAFF MAN1B1 MCL1 MED16 MED18 MED28 MINDY1 MINK1
NADK NECAP2 NEDD9 NOTCH2 NQO1 NUDT2 NUP160 OGFOD2 PAM PCTP PDK1 PECAM1 PGK1 PIK3IP1 PLD1 PRIM2 PTCRA QTRT1 RAB4B RALGDS RASAL1 RBM3 RNF170 RRP12 SAP30
SCD SETD4 SIGLEC15 SLC2A3 SLC38A7 SLC5A5 SLCO2B1 SOS1 SRR SSH3 SSX2IP STAT1 STX16 TBXAS1 TEX2 TMED7 TNKS2 TRAF4 TUBB3 VEGFA VENTX YTHDC2 ZNF410 ZNF480 ZNRD2

Decreased expression (98):
- AACS (acetoacetyl-CoA synthetase)
- ABHD3 (abhydrolase domain containing 3, phospholipase)
- ACSL4 (acyl-CoA synthetase long chain family member 4)
- ACVR2B (activin A receptor type 2B)
- AP5M1 (adaptor related protein complex 5 subunit mu 1)
- ATAT1 (alpha tubulin acetyltransferase 1)
- ATP8B1 (ATPase phospholipid transporting 8B1)
- B3GNT1
- CASP8AP2 (caspase 8 associated protein 2)
- CCDC6 (coiled-coil domain containing 6)
- CCNT1 (cyclin T1)
- CDC37L1 (cell division cycle 37 like 1, HSP90 cochaperone)
- CDC73 (cell division cycle 73)
- CHAC1 (ChaC glutathione specific gamma-glutamylcyclotransferase 1)
- CHRNA2 (cholinergic receptor nicotinic alpha 2 subunit)
- CHRNB2 (cholinergic receptor nicotinic beta 2 subunit)
- CLDN15 (claudin 15)
- CPOX (coproporphyrinogen oxidase)
- CSGALNACT2 (chondroitin sulfate N-acetylgalactosaminyltransferase 2)
- DENND1A (DENN domain containing 1A)
- DENND4A (DENN domain containing 4A)
- DNAJA4 (DnaJ heat shock protein family (Hsp40) member A4)
- DNAJB14 (DnaJ heat shock protein family (Hsp40) member B14)
- DNAJC13 (DnaJ heat shock protein family (Hsp40) member C13)
- E2F8 (E2F transcription factor 8)
- EMP3 (epithelial membrane protein 3 (MAM blood group))
- ERCC2 (ERCC excision repair 2, TFIIH core complex helicase subunit)
- EVL (Enah/Vasp-like)
- FBXO5 (F-box protein 5)
- FMNL1 (formin like 1)
- FOXJ2 (forkhead box J2)
- GALNT11 (polypeptide N-acetylgalactosaminyltransferase 11)
- GNG10 (G protein subunit gamma 10)
- GTF2F2 (general transcription factor IIF subunit 2)
- IFIT2 (interferon induced protein with tetratricopeptide repeats 2)
- KCNMB1 (potassium calcium-activated channel subfamily M regulatory beta subunit 1)
- KLF13 (KLF transcription factor 13)
- LGALS9 (galectin 9)
- LTBR (lymphotoxin beta receptor)
- MAVS (mitochondrial antiviral signaling protein)
- MBTD1 (mbt domain containing 1)
- MCM9 (minichromosome maintenance 9 homologous recombination repair factor)
- MRM1 (mitochondrial rRNA methyltransferase 1)
- MRPL33 (mitochondrial ribosomal protein L33)
- MTERF3 (mitochondrial transcription termination factor 3)
- MUL1 (mitochondrial E3 ubiquitin protein ligase 1)
- MXRA8 (matrix remodeling associated 8)
- NACA4P (NACA family member 4, pseudogene)
- NEDD4 (NEDD4 E3 ubiquitin protein ligase)
- NRIP3 (nuclear receptor interacting protein 3)
- PBX3 (PBX homeobox 3)
- PCYOX1L (prenylcysteine oxidase 1 like)
- PKD2 (polycystin 2, transient receptor potential cation channel)
- PNPO (pyridoxamine 5'-phosphate oxidase)
- PRKX (protein kinase cAMP-dependent X-linked catalytic subunit)
- PRMT3 (protein arginine methyltransferase 3)
- PSG4 (pregnancy specific beta-1-glycoprotein 4)
- PTOV1 (PTOV1 extended AT-hook containing adaptor protein)
- RAB20 (RAB20, member RAS oncogene family)
- RBBP5 (RB binding protein 5, histone lysine methyltransferase complex subunit)
- RIN1 (Ras and Rab interactor 1)
- RP2 (RP2 activator of ARL3 GTPase)
- RPS14P3 (ribosomal protein S14 pseudogene 3)
- RPS4Y1 (ribosomal protein S4 Y-linked 1)
- RRP1 (ribosomal RNA processing 1)
- RWDD3 (RWD domain containing 3)
- SDHAF3 (succinate dehydrogenase complex assembly factor 3)
- SEC61B (SEC61 translocon subunit beta)
- SKI (SKI proto-oncogene)
- STAU2 (staufen double-stranded RNA binding protein 2)
- STEAP3 (STEAP3 metalloreductase)
- STXBP3 (syntaxin binding protein 3)
- TBL1XR1 (TBL1X/Y related 1)
- TFB2M (transcription factor B2, mitochondrial)
- TLCD3A (TLC domain containing 3A)
- TM7SF3 (transmembrane 7 superfamily member 3)
- TMA16 (translation machinery associated 16 homolog)
- TMEM135 (transmembrane protein 135)
- TOE1 (target of EGR1, exonuclease)
- TRAPPC2 (trafficking protein particle complex subunit 2)
- TSPAN32 (tetraspanin 32)
- TVP23B (trans-golgi network vesicle protein 23 homolog B)
- UBE2E3 (ubiquitin conjugating enzyme E2 E3)
- UBE2NL (ubiquitin conjugating enzyme E2 N like (gene/pseudogene))
- UBXN6 (UBX domain protein 6)
- UXS1 (UDP-glucuronate decarboxylase 1)
- WT1-AS (WT1 antisense RNA)
- XRCC1 (X-ray repair cross complementing 1)
- YARS2 (tyrosyl-tRNA synthetase 2)
- ZCCHC8 (zinc finger CCHC-type containing 8)
- ZEB2 (zinc finger E-box binding homeobox 2)
- ZNF124 (zinc finger protein 124)
- ZNF217 (zinc finger protein 217)
- ZNF408 (zinc finger protein 408)
- ZNF432 (zinc finger protein 432)
- ZNF606 (zinc finger protein 606)
- ZNF652 (zinc finger protein 652)
- ZNF85 (zinc finger protein 85)

Gene set: nimesulide-1428
